Gene list: Crizotinib (hydrochloride)_NCI-H1792
Species: Homo sapiens
Database: Harmonizome dataset Tahoe Therapeutics Tahoe 100M Perturbation Atlas
Description: Crizotinib (hydrochloride) perturbation in NCI-H1792 cell line (Tahoe Therapeutics)
Set type: drug perturbation
Association: gene-drug perturbation associations by differential expression of gene following drug perturbation
Measurement: gene expression by RNA-seq

Increased expression (100):
AKAP12, VIM, HNRNPA1, SMAD3, MYH9, GPRC5A, PCBP2, SOD2, HIVEP2, KDM2A, DSCAM, OS9, PABPC1, HSP90AB1, NAMPT, CTNND1, FNDC3B, OGA, RICTOR, NAV2, FAM107B, FAM13A, TRIO, FLNB, ADD3,
CANX, APLP2, KMT2C, BACE2, ELL2, PPP1R15A, GOLGA4, UBA6, APP, UBR5, AKAP13, EEF2, CEP250, SPAG9, ESYT2, NPM1, RIOK3, TNIP1, RB1CC1, WWTR1, KDM3A, VEGFA, PPFIBP1, PDK3, YME1L1,
MSN, RAB8B, BASP1, DCBLD2, CAB39, KLF7, DYNC1H1, OTUD7B, PDIA4, AHR, WAC, SREBF2, XPO1, PELI1, ARRDC3, BHLHE40, COPA, SIK3, GRB10, FMNL2, AMPD3, FLNA, JMJD1C, SETD5, CNOT12,
MINDY2, OPTN, PTPN14, EIF3B, FOXO3, SERINC1, SEC23A, KLF6, UBE2H, ZNRF1, USP3, EZR, RUNX1, IQGAP1, SRP54, DPYSL3, HELZ, ATP13A3, UBR4, YEATS2, YTHDC1, SUCO, MAP2K1, FHIP1A, ANXA1

Decreased expression (100):
GAPDH TMSB10 LOX PDE4D DPYD CDH13 NRG1 CD44 RPL35A HMGA2 CXCL8 TIMP1 CD55 OSMR ITPR1 EGR1 FTL PTGS2 GPC6 STC1 RPL31 MAGI2 TPT1 IER3 EXT1
IFI6 SYT1 FAM20C TFPI2 SERPINE2 CSGALNACT1 LOC102724023 ZNF804A STAT1 RPL37A RPLP1 PAPPA LRMDA HLA-B RPS29 CLMP GLIS3 IGFBP3 DNER NTN4 STXBP5 BTG1 CYP1B1 RPL34 IFITM3
RPS19 PARP14 POTEF MX2 MAML3 RPS13 IFI44L RPL28 GLCCI1 NCOA7 RPS8 RPS25 FBN1 GRIK5 CDK14 BPTF MSRB3 CLIC4 PRH1 RPL36 TNNC1 CUX1 PID1 MYC NHS
EHBP1 ATG7 IFI27 RPS24 VRK2 INTS6 GREB1L SUMF1 EXOC4 RPS6 DDX60L S100A10 ADAMTS6 SOS1 ACTG1 MARCKS RPLP2 PNPT1 ZFP36L1 ZSWIM6 IMMP2L ETV6 NLK OXR1 SP100
